# Bis(2-Ethylhexyl)Phthalate-100 mg/kg in Corn Oil-Rat-Liver-1d

Organism: Rattus norvegicus
Source: Enrichr library DrugMatrix
Set type: genes differentially expressed in rat or human cells and tissues after a compound
Resource: https://ntp.niehs.nih.gov/drugmatrix/

Up-regulated or higher (322):
Adh4, Vnn1, C4bpa, Slc38a3, Herpud1, Slc16a1, Psmb7, Gnmt, Rps10, Tmem256, Arap1, Hibadh, Mrps5, Acads, Retsat, Sc5d, Slc25a33, Serpina10, Lcat, Cela1, Shmt2, P4hb, Proc, Plg, Gldc,
Srsf11, Fads1, G6pc1, Prdx2, Aifm1, Glyatl2, Gchfr, Cyp2c22, Lrp11, Nme1, Ppm1f, Pld2, Acox1, Ypel3, Cyp8b1, Pop5, Xylb, Havcr1, Ankrd13c, Popdc2, Slc22a18, Exosc4, Gckr, Mbl1, Calm3,
Nsdhl, Nit2, Sdf4, Vps51, Zfp36, Trappc6a, Clu, Smim7, Dusp7, Stat2, Mlycd, Pgrmc2, Ppp2r1b, Ephx2, Suclg1, Fkbp1a, Chrac1, Sult1b1, Acadm, Abhd14b, C1qc, Nudt7, Arf5, Mrpl27, Rps20,
Txnip, Nnt, Rack1, Abcc6, Crat, Tacr1, Unc5a, Mpc1, SULT1C1, Nupr1, Ldhal1, Slc22a7, Rpl10a, Plekhb1, Dio1, Alad, Nptxr, Pef1, Adtrp, Ccs, Cebpa, Dram2, Ces1c, Plrg1, Nr1h4,
Acsl1, Slc25a20, Acaa2, Glod5, Gnpnat1, LOC100910973, Dars1, Ldha, Amacr, Crem, Mrpl32, Hpn, Comt, Grn, Lsr, Fabp1, Naxd, Samm50, Mdh2, Polr2g, Smad5, Rps19, Pklr, Gstm1, Gsta3, Ghdc,
Gadd45a, Mrpl9, Araf, Psmb10, Haao, Acyp1, Dhrs1, Tmbim6, Tmem14c, Eif4a1, Tuba1b, Cyp3a18, Apoa2, Atp5mf, Eif2s2, Uox, Myh9, Map2k5, Tmt1a, Zfp354a, Tmem205, Grpel1, Cyp51, Nlgn2, Chst10,
Rbis, Slc10a1, Crym, Nr0b2, Cyp2a2, Cycs, Hadhb, Pgrmc1, Mgat3, Rps6, Adora3, Pcmtd2, Vps29, Adra1b, Agxt2, Slc27a2, Lactb2, Perp, Ehhadh, Csad, Pacsin3, Lamtor1, Asgr2, Stradb, Tbca,
Rnls, Mgmt, P2rx2, Abcb11, Pabir1, Ceacam1, Gjb1, Bet1, Npc2, Kdelr1, Dpys, Apoc1, Rpl32, Unc50, Ppp4r3a, Aldh3a2, Atf3, Adra2b, Sephs2, Hsd17b2, Selenop, Furin, Enc1, Serpina3c, Stmp1,
Acaa1b, Baat, Psme1, Cpt1a, Sars1, Txn1, Tnf, Ube2l6, Hexa, Kmt2b, Tp53, Tob2, Dpyd, Azgp1, Hspe1, Tarbp2, Rnase4, Ccr5, Hnrnpm, Msmo1, Vps25, Usp18, Rnf128, RGD1561181, Hmga2,
Abcb6, Rps15, Rpsa, Ninj1, Col18a1, Psmb3, Bri3, Naxe, Gars1, Acadvl, Mrpl14, Tat, Faap24, F10, Slco2b1, Rab11a, Hoga1, Serpina3m, Aox1, Apoa5, Jun, Orm1, Calm2, Pbld1, Galnt11,
Pkdcc, Bsg, Rdh11, Echs1, Cd14, Khk, Bckdhb, Eef2, Rdh16, Tnfrsf9, Stard10, Serpina3n, Prdx1, Cept1, Fcgrt, Cdo1, Spp2, Inpp5d, Rpl39, Sec11a, Cox5a, Cbr4, Nrep, Akr1c14, Sdf2l1,
Tmem223, Ca3, Fads2, Pfdn1, Isca2, Atp5pb, Cldn3, Echdc2, Vamp4, Nedd8, Crot, Ppp1cc, Ccl6, UGT1A6, Cox7a2l, Timm13, Cyp2c11, Ndufb8, Ndufv2, Pfdn5, Slc2a2, Cmc1, Bmp1, Dcxr, C5h1orf50,
Slc4a2, Pnpt1, Depp1, Tpt1, Rps17, Hspb8, Pgk1, Pkib, Rdh5, Fabp7, Cfl1, Serpina11, Psma5, RGD1565157, Nme2, Ube2b, Pnp, Upb1, LOC679725, Rnf139, Vmp1

Down-regulated or lower (278):
Fbxo9, Pecr, Vtn, Fetub, Tubb5, Psmb4, Os9, Nipsnap1, Hsd17b6, Msl2, Rida, Gk, Osgin1, Pdia5, Tgoln2, Anapc5, Zfp36l1, Dgat2, Secisbp2l, Ltbp4, Man1a1, Cox19, Tmem97, Apcs, Sumo3,
Prelid1, Rbp1, Lrp6, Alcam, Aadat, Fyttd1, Rbbp7, Itih3, Mtarc1, Emc10, RT1-Da, Insyn1, Stac3, Pah, Lipc, Pnrc1, Adss2, Pccb, Tmem147, Napa, Coa5, Bach1, G0s2, Creld2, Tmem150a,
Cd8b, Mif, Gda, Psme4, Tmem50a, Anapc11, Cops9, Degs1, Apoe, Eif5, Tardbp, Clta, Rpl23, Icam1, Rnf10, Cth, Immt, Stt3b, Acox2, C2, Dlc1, Cisd1, Tmed9, Pxmp2, Tspan31,
Gbe1, Ebp, Gpha2, Fasn, Acta2, Rrp7a, Gck, Son, Vdac3, Glul, Chmp5, Snx3, Serpind1, Ctsf, Skap2, Tmem183a, Uqcrh, Atp6v1a, Sub1, Pigr, Ssr3, Adh1c, Adipor2, Sult1e1, St3gal6,
Sult2a1, Rcbtb2, Wsb2, Sptbn1, C3, Pcbp1, Plpp3, Snrnp25, Ephx1, Hmgn1, Emc3, Decr1, Ttc13, Fbxw5, Parp16, Mtss1, Zfp638, Cltc, Cideb, Mogs, Serping1, Rmnd5a, Fam120a, Tmem135, Serf2,
Alb, Atp6ap2, Ran, Clp1, Ppp1r3c, Kcna2, Cd74, Kmo, Scoc, Zc3h15-ps3, Ang, Nap1l4, Mgat4b, Gc, Atp5f1a, Stat3, Alas2, Swi5, Mat1a, Copz1, Cd302, Srd5a1, Wbp2, Eef1b2, Hrg,
Fbxo7, Lman1, Rab5if, Dnajc3, Esd, HSD3B, Mrfap1, Mrps35, Ethe1, Pmvk, Use1, Larp7, Ccdc47, Uso1, Gsr, Tmem176a, Atp5f1c, Lamp2, Cdv3l1, Akr1c3, Acly, Fth1, Idi1, Prodh1, Fgb,
Jagn1, Cpb2, Avpr1a, Rps8, Gabarap, Etfb, Cmpk1, Cbs, Cdc50a, Abhd17c, Cyp2c6, Lypla1, Rarres2, Cdh1, Hacl1, Wdr83os, Pfkfb1, Cyp1a2, Pttg1ip, Usp38, C4bpb, Hspa8, Sar1b, Prkd3, Hspa5,
Urah, Nudt4, Polr2c, Hacd2, Pdia3, Rpl18, Rpl6, Acadl, Grhpr, Mgst1, Pgam1, Inpp5b, Ndufb5, Smpd1, Hnrnpk, Dusp3, Ahcy, Enpp3, Ebpl, Ybx3, Adora1, Mtch2, Pon1, Bmal1, Sult1a1,
Serp1, Ufsp2, Pgap6, Sod1, Tcp1, Rbm8a, Manf, Gsta2, Trim28, Atp1b1, Rpl10, Rnf19a, Zfp280d, Bkgd, Gspt1, Prph, Arl2bp, Apoa1, Tubb4b, Mrps7, Gjd2, Fam91a1, Ddx50, Sparc, C9,
Pts, Akr1a1, Nfib, Psmc2, Mtarc2, Ctsh, Fkbp11, Vegfa, Asic3, Dmgdh, Gstt3, Gclc, Aldh6a1, Kank1, Rps3a, Cxxc5, Amfr, Ubl3, Pacc1, Syvn1, Ppa1, Kynu, Akr7a3, RGD1564906, Ddx6,
Plau, Srsf5, Eif4g2
